LJP006 LNCAP 3H-afatinib-10
Homo sapiens, Enrichr library LINCS L1000 Chem Pert

Set type: genes differentially expressed after treatment with a drug or compound
Resource: https://clue.io/

Up-regulated or higher (40):
- ACTA1 (actin alpha 1, skeletal muscle)
- AKAP7 (A-kinase anchoring protein 7)
- CEP15 (centrosomal protein 15)
- CFD (complement factor D)
- CHAC1 (ChaC glutathione specific gamma-glutamylcyclotransferase 1)
- CHRDL1 (chordin like 1)
- COQ8A (coenzyme Q8A)
- CRYAB (crystallin alpha B)
- CX3CR1 (C-X3-C motif chemokine receptor 1)
- DDIT4 (DNA damage inducible transcript 4)
- DHCR7 (7-dehydrocholesterol reductase)
- EPN2 (epsin 2)
- ETV5 (ETS variant transcription factor 5)
- FABP7 (fatty acid binding protein 7)
- FHL1 (four and a half LIM domains 1)
- GADD45A (growth arrest and DNA damage inducible alpha)
- GREM1 (gremlin 1, DAN family BMP antagonist)
- HMOX1 (heme oxygenase 1)
- HSPA6 (heat shock protein family A (Hsp70) member 6)
- IKZF1 (IKAROS family zinc finger 1)
- IL7R (interleukin 7 receptor)
- INSIG1 (insulin induced gene 1)
- IRAG2 (inositol 1,4,5-triphosphate receptor associated 2)
- LTF (lactotransferrin)
- LY86 (lymphocyte antigen 86)
- ME1 (malic enzyme 1)
- MKNK2 (MAPK interacting serine/threonine kinase 2)
- NIBAN1 (niban apoptosis regulator 1)
- NTS (neurotensin)
- PAK1 (p21 (RAC1) activated kinase 1)
- PDK4 (pyruvate dehydrogenase kinase 4)
- PIK3R1 (phosphoinositide-3-kinase regulatory subunit 1)
- PLAAT1 (phospholipase A and acyltransferase 1)
- SCGB2A2 (secretoglobin family 2A member 2)
- SESN1 (sestrin 1)
- SRPX (sushi repeat containing protein X-linked)
- STEAP1 (STEAP family member 1)
- TRIB3 (tribbles pseudokinase 3)
- TSC22D3 (TSC22 domain family member 3)
- XYLT1 (xylosyltransferase 1)

Down-regulated or lower (29):
TUBB2A CHN2 CD24 MTUS1 COBLL1 CADM1 MT1E SCARB2 MMP12 ACKR3 RHOB LYPLA1 TPBG F3 PON2 RHOBTB3 CDC42 PLOD2 FABP5 MT1F TUBB2B PEG3 COL5A1 ZFHX4 CPE
CKB COL3A1 SLC25A13 PEG10
